CPC018 NPC 24H-ouabain-10.0
Homo sapiens, Enrichr library LINCS L1000 Chem Pert

Set type: genes differentially expressed after treatment with a drug or compound
Resource: https://clue.io/

Up-regulated or higher (95):
- ABCA1 (ATP binding cassette subfamily A member 1)
- CACNA1D (calcium voltage-gated channel subunit alpha1 D)
- IL6ST (interleukin 6 cytokine family signal transducer)
- CLN5 (CLN5 lysosomal BMP synthase)
- CST6 (cystatin E/M)
- MAP2K2 (mitogen-activated protein kinase kinase 2)
- TBC1D1 (TBC1 domain family member 1)
- CLN3 (CLN3 lysosomal/endosomal transmembrane protein, battenin)
- COL1A2 (collagen type I alpha 2 chain)
- ETF1 (eukaryotic translation termination factor 1)
- SMC1A (structural maintenance of chromosomes 1A)
- CLCNKB (chloride voltage-gated channel Kb)
- TNFRSF11B (TNF receptor superfamily member 11b)
- SERPINA6 (serpin family A member 6)
- DTNA (dystrobrevin alpha)
- GTF2F1 (general transcription factor IIF subunit 1)
- SNX11 (sorting nexin 11)
- CCND2 (cyclin D2)
- CTRB2 (chymotrypsinogen B2)
- ADIPOR1 (adiponectin receptor 1)
- CPOX (coproporphyrinogen oxidase)
- ASB4 (ankyrin repeat and SOCS box containing 4)
- NR0B1 (nuclear receptor subfamily 0 group B member 1)
- IFNA2 (interferon alpha 2)
- ATP6V0E1 (ATPase H+ transporting V0 subunit e1)
- ENDOU (endonuclease, poly(U) specific)
- DCLK1 (doublecortin like kinase 1)
- CPS1 (carbamoyl-phosphate synthase 1)
- MTMR7 (myotubularin related protein 7)
- NPHS1 (NPHS1 adhesion molecule, nephrin)
- BTN3A3 (butyrophilin subfamily 3 member A3)
- CAPG (capping actin protein, gelsolin like)
- CCKAR (cholecystokinin A receptor)
- L1CAM (L1 cell adhesion molecule)
- ADRA1A (adrenoceptor alpha 1A)
- CD84 (CD84 molecule)
- NPR1 (natriuretic peptide receptor 1)
- ANKRD12 (ankyrin repeat domain 12)
- NRXN2 (neurexin 2)
- ITGB5 (integrin subunit beta 5)
- HAVCR1 (hepatitis A virus cellular receptor 1)
- ADRA2A (adrenoceptor alpha 2A)
- CYP2R1 (cytochrome P450 family 2 subfamily R member 1)
- LMO4 (LIM domain only 4)
- CA5BP1 (carbonic anhydrase 5B pseudogene 1)
- CPNE6 (copine 6)
- ARID4B (AT-rich interaction domain 4B)
- BAHCC1 (BAH domain and coiled-coil containing 1)
- CDKN2A (cyclin dependent kinase inhibitor 2A)
- PANX1 (pannexin 1)
- CDADC1 (cytidine and dCMP deaminase domain containing 1)
- SUB1 (SUB1 regulator of transcription)
- KCNK15 (potassium two pore domain channel subfamily K member 15)
- ABCA5 (ATP binding cassette subfamily A member 5)
- CCL25 (C-C motif chemokine ligand 25)
- FGFR2 (fibroblast growth factor receptor 2)
- SNHG20 (small nucleolar RNA host gene 20)
- LMCD1 (LIM and cysteine rich domains 1)
- BBIP1 (BBSome interacting protein 1)
- CACNB2 (calcium voltage-gated channel auxiliary subunit beta 2)
- KRT5 (keratin 5)
- NTRK2 (neurotrophic receptor tyrosine kinase 2)
- GNL3L (G protein nucleolar 3 like)
- MTCL1 (microtubule crosslinking factor 1)
- RER1 (retention in endoplasmic reticulum sorting receptor 1)
- BTN2A2 (butyrophilin subfamily 2 member A2)
- TANC2 (tetratricopeptide repeat, ankyrin repeat and coiled-coil containing 2)
- HEMK1 (HemK methyltransferase 1, mitochondrial release factors N(5)-glutamine)
- ASPN (asporin)
- IL21R (interleukin 21 receptor)
- COQ8A (coenzyme Q8A)
- DYNC1LI1 (dynein cytoplasmic 1 light intermediate chain 1)
- APOOL (apolipoprotein O like)
- GAPDH (glyceraldehyde-3-phosphate dehydrogenase)
- NCR3 (natural cytotoxicity triggering receptor 3)
- CNKSR1 (connector enhancer of kinase suppressor of Ras 1)
- QTGAL (queuosine-tRNA galactosyltransferase)
- MATR3 (matrin 3)
- PLXDC1 (plexin domain containing 1)
- FKBP1A (FKBP prolyl isomerase 1A)
- ANXA2P1 (annexin A2 pseudogene 1)
- AKAP13 (A-kinase anchoring protein 13)
- CD81 (CD81 molecule)
- KCNK5 (potassium two pore domain channel subfamily K member 5)
- ACOX1 (acyl-CoA oxidase 1)
- ATP2B3 (ATPase plasma membrane Ca2+ transporting 3)
- NR0B2 (nuclear receptor subfamily 0 group B member 2)
- DDX31 (DEAD-box helicase 31)
- AOX1 (aldehyde oxidase 1)
- ITGB6 (integrin subunit beta 6)
- PRR5 (proline rich 5)
- NABP1 (nucleic acid binding protein 1)
- ERAP1 (endoplasmic reticulum aminopeptidase 1)
- RAD50 (RAD50 double strand break repair protein)
- ANKRD10 (ankyrin repeat domain 10)

Down-regulated or lower (115):
ABCF3, ACTR5, ADAMTS6, ADI1, AJAP1, AKT1, ALAS1, ALDH18A1, ALDH4A1, AOX1, APLNR, APOC4, ARAP3, ARHGAP28, ARHGAP33, ASGR2, ASIC3, ASPH, ATG12, ATP6V1D, ATP7A, BAD, BARX2, BATF, BCAP29,
BCAT2, BDH1, BID, BLCAP, C1orf21, CA12, CACNA1G, CALM1, CALM3, CASP3, CASP7, CBLL1, CD27, CDC25A, CDK2, CDKN2D, CENPC, CENPN, CIAO3, CNOT4, COA1, COL10A1, COL11A2, COL16A1, COX11,
CPLANE1, CRK, CUL4B, CYP1A1, DBT, DCAF11, DDOST, DDR1, DHRS2, DHRS9, DLGAP1, DNAJC9, DPYS, DRD3, DUS1L, ECPAS, ELOVL6, EMC9, EPX, EVX1, FAM162A, FERMT2, FLJ42627, GABRR2, GDPD5,
GNB5, GP2, GUK1, H3C3, HAUS6, HBB, HTR2C, HTR3A, KIAA0319L, KIFBP, MSH6, MTFR1, NAXD, NGRN, NRIP1, NTRK2, PACSIN3, POP4, PRKACA, PTK2, PUF60, RAB27A, RAI14, RETREG2, RPL39L,
RTL10, SCAND1, SCP2, SEC22B, SKP1, SRC, TGFBR2, TRAPPC13, UBE3B, ULBP1, WDR83OS, ZMYM2, ZNF821, ZNF83, ZNF862
